BRD-K31479652
Homo sapiens, Harmonizome dataset LINCS L1000 CMAP Chemical Perturbation Consensus Signatures

Set type: small molecule perturbation
Association: gene-small molecule associations by differential expression of gene following small molecule perturbation
Measurement: gene expression by L1000 assay

Increased expression (253):
SEM1, GADD45B, BPHL, CBX2, MSC, FFAR3, LDB1, OSBPL9, COMMD9, RBFOX1, USP9Y, ASIC2, SLC35H1, GP9, TNNC2, PREP, NR1H2, DKK2, HABP4, REEP5, UROS, ABO, PPP2CA, ACTN2, STK17B,
HAPLN2, NEFM, GFRA3, PPP1R16B, EVX1, SLC13A4, ACVRL1, ACTA1, ONECUT1, FEZ1, GRAP, TEAD3, FRS3, SNCG, GAMT, TPM3, ATG3, RAB8B, MTX2, SLC9A3, HADHA, TNNI2, ROBO4, ACOT8, NSG1,
STMN3, WNT7A, ACTN3, NCDN, CHRNE, DOK2, ERF, TNNC1, DNAH17, ISOC2, RPL30, TPGS2, GAS8-AS1, OXT, UBE2D2, MUC16, CNIH4, PLPPR4, FXYD7, NDOR1, CR1, IFIT1, MRPS18A, CYP1A1, SELENOW,
DDN, PCDH1, CALHM2, COPS5, ZNRD2, GRAP2, SLC35A5, MYH3, S1PR4, IFIT3, TTTY15, MMP17, POLDIP2, RAB40C, SRY, MFGE8, CLDN11, ARHGDIG, DNAJB5, GSTA4, SCARB1, EIF1AY, CAMK2G, GUK1, MYL2,
PMS2P4, MAG, LY6E, UTY, EEF1B2, TSPAN8, RLBP1, NEK3, CFAP20, CCNE1, NTAQ1, EMX1, IFITM1, MYOT, TMPO, IL16, PAPSS2, SESN1, ADISSP, SPINT1, TNNI1, MYCNOS, CRYGC, TNFRSF1B, NOVA2,
MOSPD3, STIMATE, MYL11, SCN3B, DOC2B, CDKN1C, PTPRU, COPS8, MECR, PRRG2, PLSCR1, SYN1, EMILIN1, PDYN, TENM3, LDB3, CAMKV, HMGCL, DOT1L, MYOZ1, CSRP3, PKD1L1-AS1, HTR3B, RTN2, H1-1,
POU5F1B, CYP46A1, PTENP1, FANCE, CHPF, CD48, GNS, MGMT, MRPL41, MRPL11, CSE1L, NDUFA7, STON1, CDC14A, ILF2, CEND1, SNAPC2, LIN7B, CD79B, PRSS22, STMN4, SLC26A6, RFC3, LDB2, EPN1,
OAS2, GAD2, PRRG3, ATP5MC3, ICAM5, ST3GAL4, ETS1, PRKCB, TREX2, KLHL1, NAT8B, UBE2S, MFAP4, CALY, YIPF5, PDCD1, DBH, KLK6, TONSL, CCNG1, SNN, MOG, MTNR1B, POP4, UQCRQ,
ATP6V1C1, ISOC1, GADD45A, SYNGR1, PTCRA, C22orf31, DUSP21, KDELR1, FRMD1, H1-3, TMEM59L, CCT2, KCNG2, SAR1B, RWDD1, RAB4B, AAMP, DDX3Y, FGF13, TAF2, SH3BP1, CHRNA3, PYGM, PRKCG, DOK3,
COX7A2L, IFI44, NCR2, PLXNB3, PGAP4, SH3GL3, ZMYM5, PSTPIP1, TOP6BL, PTGER3, LIMK2, MRPL22, FARS2, TTC1, TMEM131L, GTF3C3, SLC25A23, CDKL2, TNNT1, ABCD1, PLPPR2, MEIS1, ERGIC2, PLK3, CKM,
MFF, EXT1, CD69

Decreased expression (235):
IKBKB, MAN2B1, TRAF3, IL13RA1, SLC16A6, ARHGEF12, GOSR1, SIRT7, PHF8, GGA2, SOCS6, ZNF180, RBM41, ZBTB40, ZNF274, SPRED2, E2F3, DIP2C, RRN3, ILF3, MATCAP2, ZNF302, APPL1, NR2F1, BAG5,
LOC155060, CD84, RASA2, SOX9, DUSP4, PER3, CSNK1D, ZFX, ZSCAN32, SLC38A10, RAB27A, CDCP1, C10orf88, DENND1B, RNPS1, PTPN18, SALL1, SETD4, GSTM4, KIF5C, ZNF107, MAGI2, ZNF395, TSN, ARIH2,
CROCCP3, WDFY3, VPS35L, KRT15, ZNF43, IQCK, PLOD2, ZNF112, PLPP3, HTRA1, PAPPA2, NEK4, FAM13A, TRIP11, GDAP2, CMPK1, KAT2B, PHYH, BPGM, LTF, USP47, EREG, ENO2, CISH, KIF4A,
GRIA2, IFT70A, NLGN1, NOP14, ZNF484, MMP13, NHLRC2, PPFIBP2, CDC7, ACO1, MTMR1, TEAD1, MET, TATDN2, GMEB2, FCHSD2, JAG1, NME1, DNMBP, INTS9, ADAM9, CCL17, SNRNP200, QSOX1, ZBTB43,
IPO13, SFMBT1, TERF2, MAU2, G6PC2, RPL37A, IQCE, PFN2, CSF2, KRT38, CX3CL1, ANO1, DENND2B, LDLRAD4, LYN, NFATC1, HGS, ITPR1, ZNF248, HERC3, CRTC3, SLC39A14, IPO9, FAT1, MLYCD,
ZKSCAN5, EVI5, RGP1, TCEAL1, HDAC4, NOTCH2, PHLPP1, NONO, PTPRK, TAS2R4, ZC2HC1C, FZD1, CITED1, COQ7, VEGFA, PTBP1, MS4A5, TCEAL4, RPL32, GRAMD4, MAN1A2, ZNF764, ZBTB38, MCF2L, SLTM,
NAV2, ZNF45, SDR39U1, ZNF117, SEC24B, TGFA, MMP8, WEE1, EGLN1, CLEC16A, CCDC93, CIAO3, APC, CHST10, CYP2C19, ANKRD17, HBB, MCM3AP, DNAJC16, PER2, REPIN1, HGD, SNX13, DENND4B, SETBP1,
PRKACG, GTF3C1, RNF123, DCAF1, RPGRIP1L, VEGFC, BMI1, MARCKS, AGL, STAM2, RPL23AP7, GTF3C2, ZEB1, CHRD, GSPT1, BCOR, NPLOC4, PFKFB3, TEX15, SKIC2, NETO2, MYBL1, MTCL1, ACTR8, ZBED5,
DCAF8, PROZ, RING1, RPS18, RUNX1, RAI14, NEK11, FAM204A, GBE1, RALGAPB, CCNT2, PPP1R3C, HNRNPM, GON4L, UBQLN2, ECT2, KRIT1, NOVA1, SPATA7, CD63, RFNG, CCDC82, SERPINB5, STX4, CD177,
VPS33B, VEZF1, PAPOLA, ARSJ, ZNF506, ZNF287, HES1, ACADSB, SSH1, PATZ1
